Organism: Homo sapiens
Source: Enrichr library HDSigDB Human 2021
Set type: gene signatures collected for Huntington's disease research
Resource: https://www.hdinhd.org/

Genes (512):
EARS2, TRPM3, RPS6KA4, NECTIN3, NIPA2, TRIL, GTF3C6, ALB, S1PR3, PREPL, PLXNA1, HAPLN3, BEX2, SLC4A3, FBXO44, CDYL, CYP4F12, PTDSS2, CRLF1, MMP16, DHRS4L1, OSBPL3, CLEC4E, TUBA8, SRF,
GGT1, CX3CR1, C3, BACE2, RAPGEF5, ELOVL7, CFAP74, ORM2, CHEK2, NOC2L, EMC9, VAMP5, CTDSP1, SNX12, SNRNP48, CTDSP2, PRR15, SRP19, PTPRN2, GABRG1, MARCHF8, DDX25, ATG9A, STK38, LGALSL,
BPNT1, SYT11, HEBP2, RCC1, ITFG1, UBE2J1, CCNL2, GPR75-ASB3, HDHD5, RFXANK, PAK6, PMEPA1, LYRM1, B3GALT5, CHAC2, SYT10, RGS1, ORC1, GOLT1A, NUDT22, ELF2, DEAF1, DNAJB7, TRPC5, RECK,
CHRM2, AGTRAP, SLC2A8, GGT5, WRAP73, POLR1D, TWSG1, MAP1A, NAIP, POP7, FADS3, SMPX, TIPE3, MAP7D2, CHIC2, ALDH1A3, DBN1, FBXW4, MAD2L1, PDCD6, B3GALT4, PCBD2, PRXL2B, RARRES2, ODF2,
IFT70A, ATF2, GALK2, PSMA1, CYP39A1, PODXL, SLC35A2, TBC1D24, RAD1, PMM2, DST, PRKN, ICOSLG, PEX11A, MCEMP1, IL1RAPL2, KIF9, ADAT1, TMUB1, ADD3, KCNN1, MBNL2, MSRB1, TMEM120A, DCTN5,
DAZAP2, TDP2, PSME3, MBD1, SAMD8, FCGR1A, ELAC2, MRI1, CELF2, RAMP1, DLG1, PUS3, ING5, CALY, CENPH, GNAO1, CMAS, FOXP4, PHF5A, CDK11A, CLEC7A, LYNX1, NOSIP, KIF14, SERINC3,
SUFU, RP2, ZNF414, RTCA, SYT3, EFEMP2, MARF1, AP2M1, DCTN6, DRAM1, BCL11A, CHST12, ASL, CACHD1, SEMA6D, MECR, RASAL3, ST6GALNAC3, SLC40A1, PAM, CYP4F11, DDX20, FBXL6, TRIM39, SLC30A3,
CENPE, DUSP6, TTC38, UFC1, RBM6, AMT, B9D1, H1-2, ASB3, SRD5A3, TLR6, ECI2, SRSF10, PLEKHA3, METAP1D, SON, SYT9, SREBF1, CDK20, CD164, HPX, CRAT, RHOBTB1, OBSCN, B4GALT6,
PADI4, KDM4A, IFT70B, DNAAF5, CHST11, EMCN, PRRC2C, PACRG, POLD3, HRG, SERPINE2, NVL, PNP, PLEKHA7, POLM, ZNF319, TBC1D25, GMPS, EGFLAM, SLC7A7, CYB5R1, STK4, PACRGL, INIP, ORM1,
MED20, FSIP1, EPB41L3, FRAT2, ATE1, AKR1A1, DTWD1, KLF13, ITCH, FRAT1, LAT2, SLURP2, INPP4A, HIC2, MLLT1, ARHGAP12, TAS2R4, CDH22, ARL6, NUFIP1, EPM2A, ZNF280C, ALKBH4, ELOVL2, NXN,
PGK1, B4GALT5, COQ6, GGT3P, CDK11B, NKAIN4, LDB3, ERN1, DNASE1L1, ZFAND2A, PLPP2, RNPEP, CERS4, PDF, GGT2P, ALKBH3, RSU1, SLC2A5, VPS35, ZNF654, HNRNPCL1, PRDX1, SYNJ2, MSL3, CYP4F3,
ITSN1, SMIM20, HNRNPCL2, ABCC5, RPN2, BEX1, PIGN, BLOC1S6, GLCE, RCAN3, SGF29, MLF1, OTOF, TOR1AIP2, SNAPC3, MFSD2A, CFAP97D1, TBCK, NPAS3, SLC22A4, MED4, RTP4, KCNIP3, QPCT, H3C14,
PEF1, IPO4, CAND1, SCP2, ABHD14B, PTBP1, POLK, C2, DOCK1, CHAF1A, DPF1, RAB5C, RBMXL2, VSTM2B, TEKT1, TF, TLR2, SLFN12, ADAM22, PCM1, PARD6G, ANAPC1, ARF3, UBA3, TMEM254,
HNRNPLL, DPH1, KRT16, ORC5, ATPSCKMT, RAD9A, NR4A3, ST6GALNAC4, TMEM176A, SEC31A, ZNF263, BUB1B-PAK6, ARL6IP1, MARCHF7, OLR1, AEN, TACC3, H3C2, MACF1, PRPS1, SOCS6, PSME1, MID2, RNFT1, WASL,
TMX1, SLCO1A2, LY6G6E, DUSP10, PSMD4, CCDC149, DHRS4, GGTLC2, PGP, WDR41, MYCBP2, MAP2K2, NUTF2, H3C13, MTHFR, PSMD1, AMMECR1, CDC20, TSC22D3, DGAT2, DCAF17, TOB2, GK2, TNNI1, ZCCHC17,
SETBP1, ELP4, XPOT, AGRN, RPUSD4, TSN, ZRANB2, GAPDH, ADSL, USP12, FRS2, PRMT1, CHST1, RNASE4, SMAP1, AMFR, THAP11, UCHL5, TCF12, SHCBP1, TIMELESS, SH3BGRL, UTP3, KBTBD4, MINPP1,
MAD2L1BP, GABBR1, MINK1, FIZ1, SLFN12L, KCNH7, SH3BP1, GGTLC3, NECAB3, ECEL1, DIO2, NAA15, GAL3ST1, LONRF3, LRRN1, BANF1, PHF1, CBX8, CTSC, MELTF, MED29, SELENOK, SPAG6, GYG1, HEPH,
SACK1D, LYNX1-SLURP2, NUSAP1, CES1P1, FBXO25, RHOJ, CHRNB2, SORD, RAD18, RHOH, ZFP37, TSC1, COMP, SMAD9, SNPH, AKAP9, STAG1, WWTR1, LY6H, NAGK, PLBD2, CES1, GIT2, SMYD5, SERPINB4,
CAPN10, LOXL3, TEKT3, SLC22A5, RCL1, MAGEH1, TOM1L2, TTC32, OLIG1, RPL24, CLEC4A, DLAT, ANK2, OMA1, NIPAL1, LYPD6B, ARHGEF7, NEU1, CYB5R3, GGTLC1, HSPE1, PANK4, IL1RAP, CYP2J2, ANK3,
ZNF580, AK2, FBXW5, SGMS2, C1GALT1C1, PSMG1, HSPBAP1, NRIP3, ZBTB32, MAPK8IP3, PPIC, GLG1, CYP4F2, HNRNPC, SLC25A3, HNRNPCL4, NEK7, SLC20A1, CLEC4C, AFG1L, CXCL14, SRP72, PIK3CA, STK32B, H3C15,
FCGR1BP, CEP112, SERPINB3, SERPINA3, HS6ST1, HNRNPD, TRAPPC11, COG8, RETREG2, IRGM, SLIT3, DHRS4L2

Gene list: Up-regulated Soluble Proteins In Striatum Of 12 Wk R6/2 Mice PXD004973
